Gene list: 3hr methyltestosterone
Species: Rattus norvegicus
Database: Enrichr library TG GATES 2020
Set type: genes differentially expressed in rat or human cells and tissues after a compound
Resource: https://toxico.nibiohn.go.jp/english/

Genes (181):
Adarb1, Adh1c, Akr1c12, Anks4b, Por, Arl5a, Arl8b, Arrdc2, Arrdc3, Atoh8, Baiap2l1, Bdh2, Bmper, C11h21orf91, Card10, Ccn2, Ccnd1, Cdkn1a, Cdkn3, Cebpb, Cgn, Chd1, Cisd2, Cited4, Cldn10,
Cldn25, Coq10b, Ctr9, Dact2, Dapk1, Ddit3, Ddx21, Dgkd, Eef1e1, Efna1, Eif1a, Epha2, Ephb1, Evc, Fchsd2, Fgf1, Fhip2a, Fkbp4, Foxo3, Fpgs, Frk, Gadl1, Gar1, Gas5, Gdf15,
Ggact, Glyctk, Gnl3, Got1, Gpatch4, Grtp1, Gstm7, Gucd1, Hamp, Hes1, Hivep1, Hycc2, Id3, Id4, Ier2, Igfbp1, Il1rn, Ing1, Irak3, Irs3, Jcad, Jund, Klhl18, Kti12, Lama3,
Ldlr, Limk2, LOC100912041, LOC100912093, LOC100912602, LOC102547700, Lrig1, Lum, Lurap1l, Mdfic, Mknk2, Mphosph10, Myo10, Myorg, Ncor2, Ndufaf4, Nectin2, Nifk, Nip7, Noct, Nol8, Nolc1, Nop58, Nopchap1, Nudt4,
Oaf, Orm1, P4ha2, Pex11a, Pgpep1, Plk2, Polr1f, Ppan, Ppfibp2, Ppp1r12a, Ppp1r15b, Pprc1, Prcp, Ptbp1, Ptger3, Ptpn2, Rab20, Rarb, Rasd1, Rbm39, Rbp7, Rc3h1, Rell1, Retreg1, RGD1559600,
Rhob, Rnf144a, Rprm, Rrs1, Rt1-ec2, S100g, S1pr1, Scn1b, Sdc1, Sds, Sephs2, Serpine2, Sgms1, Slc13a5, Slc16a6, Slc25a15, Slc38a2, Slc41a2, Slc43a1, Slc45a3, Slc6a9, Slco2a1, Spata13, St6galnac4, Stat3,
Steap3, Ston2, Sv2b, Thoc5, Tjp2, Tjp3, Tmcc3, Tmem50b, Tmem86a, Tmprss2, Tnfaip8l1, Tpst1, Traf4, Trmt61a, Tsc22d1, Tsku, Ubd, Utp25, Vav2, Vegfa, Vrk3, Wasl, Wdr3, Wdr43, Xiap,
Xk, Zbtb4, Zfp639, Zfp697, Zfp703, ZMIZ1OS1
